Organism: Mus musculus (genes given as human orthologs)
Source: ChEA3 benchmark signatures
Content: genes that go up after a single transcription factor is knocked out, knocked down or overexpressed (GEO study)

Genes (216):
CES5A, HMGB3, PLIN5, GGT1, ESRP1, CST11, OTOP1, SPINK5, CLIC6, GSTM5, HADHB, GPX5, PLA2G7, CLDN2, ACAA2, RNF128, TPD52L1, ENPP1, P2RX2, CLU, ADAM7, SMARCD3, IDO1, COX7A1, PRRG3,
LIPI, ASPG, ALDH1A1, SRD5A2, CLDN7, FABP3, PHLDA1, BASP1, SPINT2, ARL4C, LCN9, ABCC3, BCL2L15, PDZK1, CPT1B, EPPIN, SPINK8, MAPK13, LYPD8, GJA1, DEFB4A, DNAJC10, PRSS8, MUC5B, LAP3,
BEX4, CAPN3, SLC25A20, SLC27A2, ZFYVE21, SPINK2, CTSH, SLC38A5, DDIT4L, SMCP, MUC15, CALML4, BEX2, NCF2, CAMSAP3, GPX3, ISYNA1, SUSD4, P3H4, PRSS12, RNASE10, ROS1, ELOVL3, KHDRBS3, TPST2,
NUCB2, LRCOL1, PDIA4, ASB11, CHCHD10, HADHA, GALNT12, COQ8A, SGPP1, ECI1, KCNK1, SDC1, LDHC, CPN1, DYNLRB2, CALML3, CRYBA4, ACOT11, SUCLG1, RHPN1, MYH4, CDC50B, KRT18, LCN12, SLC7A5,
MID1IP1, PDIA5, ADCY8, PLS3, MMP7, PPARA, CAD, LCN2, TMEM150C, STARD10, MBNL3, ATP2B3, IAPP, CYP17A1, LDHD, SPINT4, ATP2A1, HDDC2, ATP4A, PTPRF, TMEM64, SLC7A4, TFAP2B, HGFAC, TRANK1,
MFRP, SAT1, PDZK1IP1, HEXB, EGR2, GC, MAL, CLDN3, MTHFD2, ALPL, RAMP3, TOX3, ADSS1, CST8, RASD1, CRELD2, ACO2, TBX2, PERP, DERL3, PROM1, ACADVL, SPP1, TMC5, NXF3,
KRT8, BEX1, ADGRG2, DCDC2, HPDL, GLB1L3, HDAC6, CALR, ODAM, RHCG, ST8SIA6, LAD1, RPS26, CYB561, LCN8, PVALB, MFGE8, HOXB6, GOT2, ADAM28, PDK4, C4BPA, PTGDS, RNF149, ST6GAL1,
ABCA2, HDAC11, SLC37A4, TMED6, NANS, CUZD1, GPC2, CIDEA, CDH16, SYTL4, SLC30A2, ITM2C, SDF2L1, ENPP5, GAMT, PEBP1, AP1S2, PROM2, HYAL1, ISG20, SEC11C, TCF7, RBM11, COX8BP, PEMT,
RNF186, PSTPIP1, PRM2, EPCAM, GFRA1, NR1I4, MCRIP2, CRIP1, ELF3, PANK1, UCP1, FBP2, SUOX, FAM3C, MANF, SLC44A4

Experiment: SMAD3 KO MOUSE GSE28598 CREEDSID GENE 1159 UP
